Satb2 OE mouse GSE17490 sample 2227
Mus musculus, Enrichr library Gene Perturbations from GEO

Study: GSE17490
Set type: genes differentially expressed after knockdown, knockout, mutation or overexpression of the named gene
Resource: http://www.ncbi.nlm.nih.gov/geo/

Up-regulated or higher (305):
Vegfd, 2210409E12Rik, Hsd3b4, Gm5796, Acot1, AA415398, Gsdma2, Or2d3, Or5ac25, 4931406H21Rik, Gm5797, Or5b117, Fzd7, Or14j6, 4930486L24Rik, Gm10409, Tmem14a, Prag1, Vmn1r172, Vmn1r58, Nqo1, Pom121, Trim32, Gm10375, Or7e178,
Or7a41, Svs3b, Sprr2e, Mme, Dpysl3, Pih1d2, Or8b9, Cd7, Iqgap1, Cimip2b, Ccn1, Gm20852, Ldhb, Morc1, Snord37, Ark2c, Lipo1, Adgrl2, 1700024J04Rik, Or5w19, Vangl1, Gpx2, Gm3500, Slc9a3, Vmn2r6,
Mcam, Or1j11, Klk1b5, Slc39a2, Or6c204, Vmn1r174, Eif1ad6, Or2t43, Gm3373, Cpne8, Coil, A530040E14Rik, Gm12830, Or1o4, Gm3020, Psg19, Cby2, Gm20809, Vmn2r22, Nudt10, Pbld2, Ung, D830030K20Rik, Gm13275, Cacng7,
Alox12, Rfpl4, Frmd5, Lrp2, BC107364, Taar9, Cyp26a1, Cldnd2, Vmn1r103, Or8k38, Or12j5, Cypt2, Gm3095, Slc41a2, Snord116, 1700031M16Rik, Dnmt3a, Gm3558, Sp140, Gm10413, Acsl4, Ube3b, Defb8, Gm2237, Vmn2r74,
Tarm1, Alox12e, Taar8c, Or6c214, A1bg, Fbxo34, Gm7609, Spsb4, Ccin, Gm19924, Dpp4, Tex50, Odf2l, Dppa3, 2410024N13Rik, Ptp4a3, Gm3002, Sack1a, Ipp, Gm13749, Magec2, Dimt1, Nmur2, Ei24, Gm8050,
Gm20806, BC029722, Trim31, Gm20815, Sirt1, Gsdmc2, Or8g51, Nudt11, Cyp2d11, Or2y7, Rdh18-ps, Ccdc137, Syna, Gm20917, Pira11, Glrx, Klk1b1, Lin7a, 4930555G01Rik, Cnn2, Skint9, Or12k5, Ltc4s, Paqr9, Scgb1b2,
Fgfbp1, Tnik, Gm4871, Stk17b, Gm2897, Gm20865, Or9s18, Msmb, Or6c213, 1700091H14Rik, Gsto1, Sgcb, Cd177, Lyn, Otx2, Trim36, Peg10, Serinc4, Gm3667, Gm8159, Atp1b1, Gm3696, Or4f54, Ugt2b34, Ssty2,
2310067E19Rik, Slc10a1, C77370, Klf2, Cdh3, Nlrp4e, Or1p1, 2310007H11Rik, Cspp1, Taar3, Or5b119, Mug7-ps, Or10ad1c, Ap3m2, Ptprg, Or5d39, Krtap12-1, Or8c17, Speer4f1, Or4k45, Ermp1, Cyp3a25, Or51a8, Pigp, Pim1,
Magee1, Or52a5, Lypd8l, Mir195a, Stx3, Kctd2, Mrgpra9, Dnajc28, Glrx3, Khdc3, Zfand3, Serinc5, Or2a14, Rbpms2, Rita1, Morc4, Gm4553, Gm20747, Or4p23, Igkv4-55, Ctla2a, Mir680-1, Reg1, Slc29a1, Or6b3,
Dusp4, Gm5709, Gm3173, Or5h19, Golt1a, Elobl, Tceal5, Cphx1, Trim75, Csprs, Or5ak23, Wfdc6a, Commd9, Or6c206, Rybp, Or4k39, 4930449I24Rik, Phyh, Or6c6c, Vmn1r177, Or2t47, Enpp2, Dusp6, Gm4884, Mak,
Vmn1r54, Or51v14, Or52s6, Npbwr1, Krtap21-1, Mreg, Gm10406, Gm5176, Mc3r, Gm904, Defb11, Sdc4, Anxa1, Gm5891, Or5b107, Gbp2, Wasf2, Irf2bp2, Rdh9, Ccr8, Serpinb1a, Gm10340, Klk1b21, Or5v1b, Zfp639,
Or5d38, Cyp3a16, Mir680-2, 4930596D02Rik, Cobl, Sycp3, H2al1m, Pramel27, Or4k50, Gm3636, Stfa1, Hsh2d, Ftl1, Gcgr, Or12k8, Or10a3n, Pdzrn4, Or8g29, Gm20854, Or5h25, Pla2g7, Or14c40, Or8g4, Vmn2r112, Cat,
Ttc39c, Vmn1r201, Satb2, Or10a3b, AY512931

Down-regulated or lower (295):
Bbs12, Iqub, Fam162a, Dcpp1, Dmrtc2, Pfkl, Ndufa9, Slc51b, Nr0b1, Zfp600, Smtnl2, Mir450b, Or10ab4, 7120482A17Rik, Sim1, Ankrd37, Ackr5, Mtmr11, Or4c101, Or6c70, Lrrc23, Fbxl17, Lrrc63, Gpr22, Glp1r,
Nos2, Fbxw22, Pcsk9, Smpx, Egln3, Kcnmb4, Igkv6-15, Mtss2, Mir302c, Zfp942, Dleu7, Zfp986, Or5ak20, D630039A03Rik, Zfp268, Scp2d1, Tnfsf9, Krtap19-1, Tdo2, Adamts6, Naip5, Barx2, Npvf, Zfp931, Sox11,
Pcyt1b, Rspo3, Or10aa3, Xkr7, Shc1, Gucy2e, Ccdc89, Sall1, A430033K04Rik, Map7d3, BC106179, Anp32-ps, 4930447F04Rik, Prelid2, Hao1, Sult2a6, Gm4371, Igh-VJ558, Ca15, Npc1, Vmn2r66, Ms4a2, BC117090, Gm10484, Or1j1,
Eif1ad15, Pex2, Mtcl3, Adam4, Sst, A230006K03Rik, Cdyl, Akr1b7, Or4f14b, Or5p70, Or2a57, Padi1, Lrrc10b, Pcnp, H2ac4, Or8k21, Plod2, Dnmt3l, Ifi208, Gpr84, Or5g27, Mirlet7g, Ifitm1, Omt2a, Or4c1,
1700018F24Rik, Zfp534, Gm14461, Or12e13, Adm, Gpr152, P4ha1, Stc2, Sphkap, Psg22, Ciart, Or2y12, Mir693, Taf9b, Cyp4a31, Nap1l3, Cldn24, Fthl17f, Or5h23, Ndrg1, Pdgfc, H4c6, Grxcr2, Creb3l3, Rnd2,
B230307C23Rik, Nupr1, Pmp2, Zfp974, Zfp709, Vamp7, Prtn3, Rag2, Or2j3, Magohb, Prxl2c, Or1e23, V165-D-J-C mu, Acsbg3, Fcho1, Or4c35, Zic2, Klf10, Meiob, Gkn3, Acot10, Tasl, Or11g26, Usp17ld, Fam50b,
Mrpl34, AI747448, Stmn2, Or6d12, Insig1, Aldoc, Arl14, Klf4, Or5b120, Tex24, Cyp4f37, H2ac6, Acaa1b, Krt16, Lrrn4cl, D030047H15Rik, Tpi1, Myef2l, Il2, Rcor2, Hamp, Kir3dl1, Fasl, Or8d23, Zic5,
Tmem209, Rex2, Iqcj, Tfrc, Or5d35, Klf8, Or4p22, Gm5113, Or52e8, Pcbd1, G2e3, Rspo2, A2m, Cxcr6, Cdh12, Zfp987, Gm4983, Zswim2, Trpc1, Cpm, Scd2, Or4c3d, Bnip3, Or5k1b, Actrt3,
Alkbh5, Or7e166, Ero1a, Bpifb9a, Bhlhe40, Gm9785, Snord1b, Ptrhd1, Mpzl2, Gap43, Slc16a3, Or5g25, Ube2dnl2, Ttpa, Slc10a4, Rdh16, Zfp352, H2-Oa, Saa2, A530016L24Rik, Pldi, Gm16500, AI854703, Hmces, Cripto,
Magea5, Hpca, Ddit4, Agtr1a, Slc25a2, Zfp57, Zfp991, C1ra, Smagp, Pfkp, Pvr, Pgk1, Mir25, Macroh2a3, Crygb, Mir302d, Or52s1b, Serpinb7, Dnah12, Trh, Lefty1, Sms, Gm12271, Or10a49, Higd1a,
Zfp980, Or8g23, Pgm2, Or6c76b, Zc3h12d, Tuba3b, Samtor, Lrrd1, Ceacam2, Jam2, Or5m9b, Zfp992, Prelp, Dcc, Pln, Cfap70, Crlf3, Krt19, Ifi213, H2-T22, Pkp2, Slc38a3, Gtf3c2, Or4k37, Defb43,
Gm833, Ldha, Ear1, Skil, Edn1, Tor1aip2, Abhd18, Myl3, Foxp1, Myh6, Igfbp2, Rassf10, Or5ac19, Kif23, Rdh7, Adap1, Serpinb6c, Upp1, Or6b9, BC061237
